NORAD experiment 214
Homo sapiens, LncRNA2Target, expression changes after lncRNA knockdown or overexpression

Genes that go up (1339):
A1BG, A2ML1-AS2, ACOT1, ACP3, ACP5, ACR, ACSM5, ACTBP1, ACTBP2, ACTR6, ACVR2A, ACVRL1, ADAM7, ADAMTS7P4, ADAMTS9-AS1, ADAP2, ADARB2, ADGRF2P, ADGRF3, ADGRG5, AGRP, AHCYP2, AHCYP5, AIFM1P1, AIPL1,
AK4P4, AKAP4, AKIRIN1P1, AKR1D1, ALG13-AS1, ALG1L9P, ALK, ALKBH3-AS1, AMHR2, ANGPTL3, ANGPTL6, ANKDD1B, ANKRD26P3, ANKRD35, ANKUB1, ANO8, AP4E1, APBB1IP, API5P2, APOF, APOOL, ARF1P2, ARF4-AS1, ARGFXP2, ARGLU1-DT,
ARHGAP23P1, ARHGAP26-IT1, ARHGAP39, ARHGAP42P5, ARHGAP9, ARL4AP1, ARMC10, ARMC8P1, ARMH2, ASB4, ATP13A3-DT, ATP5ME, ATP6V0E1P1, AURKAP1, AVPR2, B3GNT7, B4GALT4-AS1, BAALC-AS1, BAK1P2, BANCR, BCAS2P1, BCLAF1P1, BMX, BNIP3P1, BNIP3P25,
BNIP3P40, BPIFB9P, BPIFC, BRDT, BRIX1P1, BTBD10P1, BTF3L4P3, BTF3P1, BTF3P4, BTG1P1, BZW1P2, C10orf67, C14orf180, C16orf54, C18orf15, C19orf67, C1QTNF3-AMACR, C1QTNF7, C20orf202, C4orf36, C5orf47, C5orf67, C8A, C8G, C8orf74,
CA3, CA6, CA9, CASC19, CAST, CASTOR2, CATSPERG, CATSPERZ, CBY2, CCDC122, CCDC83, CCL17, CCSER1, CCT2, CD24P2, CD3E, CD80, CD84, CDHR3, CDHR4, CDRT15P1, CDRT15P14, CDRT4, CDV3P1, CDX4,
CELA2B, CELF2-AS1, CERNA1, CES1, CFAP206, CGA, CHCHD1, CHRNA1, CHST13, CIBAR2, CICP20, CICP26, CICP8, CIDEC, CILP2, CIMIP2A, CKS1BP7, CLCA2, CLDN24, CLEC2L, CLEC5A, CLIC1P1, CLIC4P2, CLIC4P3, CLN3,
CLPSL1, CLVS1, CLXN, CMYA5, CNGA1, CNOT10-AS1, CNOT7P2, CNR2, CNST, COA8, COL23A1, COL6A5, COL9A1, COLEC10, COX11P1, COX20P1, COX5BP6, COX6A1P2, COX6CP10, CPXM1, CRADD, CRIP1P2, CRIPTOP6, CRYBA1, CSF3,
CSPG4P5, CST4, CT45A3, CTF2P, CTRC, CTRL, CUBNP2, CXCL3, CXorf58, CXXC4-AS1, CYCSP39, CYCSP40, CYP27B1, CYP3A43, CYP4B1, CYP4F24P, DAND5, DAP3P1, DAPL1, DARS1-AS1, DBIP2, DCTN3, DCX, DDX11L5, DDX25,
DDX39BP2, DEFB123, DHRS13, DHX58, DHX9P1, DIRC3-AS1, DLGAP2, DLL3, DLL4, DMGDH, DMP1, DNAAF4, DNAH10OS, DNAJA1P6, DNAJC17, DNAJC19P9, DRD5P1, DRD5P2, DSG1, DSPP, DUOXA2, DUSP5P2, DUX4, DUX4L34, DUX4L46,
DUXAP1, DUXAP5, DYM, EEF1A1P25, EEF1A1P31, EEF1A1P38, EEF1GP4, EFCAB6, EFL1P2, EGFR-AS1, EIF2S2P5, EIF3H, EIF3LP1, EIF4A1P5, EIF4A2P1, EIF4EBP3, EIF4G2, EIF5AP2, EIF5AP3, ELAVL3, ELDR, ELF5, ELL2P1, ELOA3DP, ELOCP32,
ELOVL2, ENO1P2, ENPP7P11, ENPP7P7, ENPP7P9, EPGN, EPS8L3, ERBB4, ETFA, EVI2B, EVPL, EZR-AS1, FABP5P2, FABP6, FABP7P1, FAM138F, FAM230C, FAM237A, FAM24A, FAM47C, FAM66D, FAM90A1, FAM90A12, FAM90A26, FANK1,
FASTKD2, FATE1, FBP1, FCGR2B, FDPSP4, FERP1, FGF7P8, FGR, FMN2, FOXI3, FOXR2, FRG2JP, FRG2LP, FTH1P10, FTH1P4, FUCA1P1, FUNDC2P1, FUT6, FYTTD1P1, GABPB1, GAGE2C, GAPDH, GAPDHP15, GAPDHP22, GAPDHP55,
GAPDHP60, GAPDHP64, GAPDHP66, GAPDHP70, GAPLINC, GAS1RR, GDI2P2, GFRAL, GGTLC3, GGTLC5P, GIMAP1, GIP, GIPC2, GJA1P1, GJB2, GLP1R, GLRA1, GLRA2, GLRA3, GNA14, GNAT1, GNG8, GOLGA8EP, GOLM2P1, GPD1,
GRIK1-AS1, GRIK3, GRK5-IT1, GRK6P1, GRP, GTF2IP9, GUCY2F, GYG1P1, GYPB, H1-1, H1-3, H3-4, H4C9, HAO2, HAUS6P3, HCFC2, HCG22, HCG24, HCST, HDAC11-AS1, HDAC1P1, HDC, HFE, HIF3A, HIGD1AP1,
HINT1P1, HLA-DRB6, HMGB1P20, HMGB1P37, HMGB1P39, HMGB3P13, HMGB3P6, HMGN1P2, HMGN1P38, HMGN2P25, HMGN2P28, HMGN2P35, HNF1A-AS1, HNRNPA1P29, HNRNPA1P32, HNRNPA1P38, HNRNPA1P56, HNRNPA1P6, HNRNPA1P62, HNRNPA1P68, HNRNPCP8, HOPX, HOXC12, HOXC13-AS, HOXD12,
HOXD4, HPDL, HSBP1P1, HSCB, HSD11B1, HSD17B3, HSD3BP1, HSD3BP4, HSH2D, HSP90AB1, HSPA2, HSPB1P1, HSPB1P2, HSPD1P7, HSPE1P2, HSPE1P26, HTR1DP1, HUNK-AS1, ICE2P1, IER3-AS1, IFI35, IFNA16, IFNA22P, IFNWP19, IGHV2OR16-5,
IGHV3-36, IGHV3-38, IGHV3-42, IGHV3-48, IGHV3OR16-8, IGHV4-28, IGHV4-39, IGHVII-43-1, IGHVIII-44, IGKV1OR22-5, IGLL5, IGLV1-50, IGLV3-1, IGLV9-49, IKBKE-AS1, IL10RB, IL23R, IL27, IL33, IL36B, IL40, IL5RA, IL9, IL9R, ILF2,
IMMP1LP1, IMMTP1, INTS6L-AS1, IQUB, ISM1, ITFG1-AS1, ITGAL, ITIH3, JARID2-AS1, JRKL-AS1, KCND3, KCND3-AS1, KCNE1, KCNJ1, KCNJ6, KCNMB2, KCP, KCTD9P3, KDF1, KIAA1614, KLHL29, KMT5AP1, KRT18P13, KRT18P34, KRT18P52,
KRT18P55, KRT18P58, KRT38, KRT39, KRT8P15, KRT8P29, KRT8P45, KRTAP5-11, KRTAP5-5, KRTDAP, LAG3, LAMA5-AS1, LAMTOR3P2, LCE1E, LDHAL6FP, LDHAP2, LGALS14, LGMNP1, LILRB1, LINC00029, LINC00051, LINC00184, LINC00207, LINC00345, LINC00407,
LINC00412, LINC00421, LINC00443, LINC00456, LINC00458, LINC00486, LINC00534, LINC00570, LINC00575, LINC00582, LINC00598, LINC00601, LINC00612, LINC00616, LINC00619, LINC00620, LINC00636, LINC00671, LINC00677, LINC00706, LINC00870, LINC00881, LINC00933, LINC00970, LINC01031,
LINC01054, LINC01085, LINC01097, LINC01206, LINC01238, LINC01276, LINC01346, LINC01353, LINC01431, LINC01433, LINC01456, LINC01494, LINC01499, LINC01508, LINC01516, LINC01564, LINC01592, LINC01620, LINC01644, LINC01664, LINC01703, LINC01710, LINC01722, LINC01743, LINC01747,
LINC01783, LINC01786, LINC01802, LINC01823, LINC01827, LINC01849, LINC01903, LINC01912, LINC01932, LINC01946, LINC01985, LINC01989, LINC02005, LINC02016, LINC02067, LINC02068, LINC02079, LINC02090, LINC02148, LINC02172, LINC02208, LINC02213, LINC02234, LINC02268, LINC02271,
LINC02290, LINC02297, LINC02306, LINC02313, LINC02324, LINC02330, LINC02333, LINC02344, LINC02356, LINC02385, LINC02388, LINC02417, LINC02427, LINC02537, LINC02552, LINC02576, LNCSRLR, LOC100533997, LOC102723655, LOC102724159, LOC105371242, LOC107987423, LOXHD1, LPAR3, LRRC37A6P,
LRRC53, LRRC74B, LSM5, MAGI2-AS1, MAPK15, MAPK6P4, MARCHF5, MARCKSL1P2, MATK, MB, MCEMP1, MCFD2P1, MCRIP2, MDC1-AS1, MED15P5, MED6P1, MEI4, MEIOC, MEMO1P4, MESTIT1, METTL24, METTL8P1, MIR1224, MIR1238, MIR1249,
MIR1276, MIR1284, MIR1290, MIR153-1, MIR1913, MIR222, MIR2355, MIR23A, MIR302A, MIR3140, MIR3147, MIR3149, MIR320E, MIR3662, MIR4260, MIR4261, MIR4326, MIR4502, MIR4666B, MIR4690, MIR4754, MIR4782, MIR5191, MIR559, MIR567,
MIR5702, MIR571, MIR573, MIR604, MIR6124, MIR628, MIR6747, MIR6827, MIR6833, MIR6864, MIR6867, MIR7851, MIR8055, MIR942, MIRLET7A1, MKRN5P, MMD2, MND1, MORF4L1P3, MORN5, MPPED1, MROH3P, MRPL35P4, MRPL51, MRPS36P4,
MSANTD1, MSLNL, MSMB, MTAPP2, MTATP8P1, MTCO1P20, MTCO1P47, MTCYBP21, MTCYBP29, MTCYBP5, MTDHP1, MTHFD2P5, MTND1P10, MTND1P2, MTND2P12, MTND4P23, MTND4P29, MTOR-AS1, MTREX, MTUS2-AS1, MUC2, MUC5B, MYBPH, MYCT1, MYLK-AS2,
MYOCOS, MYOF, NBAT1, NCOA4P3, NCOR1P1, NCR1, NDUFA5P2, NDUFAF4P2, NDUFB1P1, NDUFB4P12, NECAP1P2, NENFP1, NEURL2, NF1P5, NFAM1, NIFKP2, NIM1K, NIPA2P1, NKAIN3, NLGN4Y, NLRP7, NLRP8, NOP56P1, NOTO, NPIPB13,
NPM1P21, NPM1P33, NPM1P5, NPM2, NPSR1, NUCLEOLIN, NUDT16L2P, NUP210L, NUP35P2, NUTM2A-AS1, NUTM2B, NUTM2G, NXPE1, OACYLP, OGFRP1, OLFM4, OOSP1P1, OPN5, OR10A4, OR10AG1, OR10G4, OR10H5, OR11H12, OR13Z1P, OR13Z2P,
OR1G1, OR1X1P, OR2A25, OR2B4P, OR2J1, OR2J2, OR2J3, OR2L13, OR2M4, OR2S1P, OR2T32P, OR4K2, OR4K8P, OR51Q1, OR52E6, OR52K1, OR52Q1P, OR5AC4P, OR5AU1, OR5BS1, OR5C1, OR5H1, OR6C66P, OR7E106P, OR7E110P,
OR7E38P, OR7E47P, OR7L1P, OR8D4, OR8T1P, OR9A4, OR9N1P, OSBPL9P4, OTC, OTOP2, OXER1, OXSM, OXT, P2RY12, PA2G4P1, PABPC1P10, PABPC1P3, PABPN1L, PAICSP4, PAQR9-AS1, PARK7, PATE1, PCAT18, PCDH9-AS2, PCDHGA12,
PCDHGB8P, PCDHGB9P, PCMTD1P2, PCOLCE-AS1, PDCD6IPP2, PDCL3P6, PDE1A, PDE4C, PDE4DIPP1, PDE6C, PDLIM2, PFDN4, PFN1P1, PGA5, PGBDF, PHB1P3, PHB1P5, PHB1P8, PHB1P9, PHKA1P1, PIP5K1P1, PLA2G2E, PLA2G2F, PLA2G4B, PLA2G4E-AS1,
PLAAT4, PLCE1-AS2, PLIN5, POLHP1, POLR2K, POM121C, POPDC2, POU5F1P4, PPDPFL, PPEF2, PPIAP2, PPIAP29, PPIAP3, PPIAP30, PPIAP35, PPIAP51, PPIAP6, PPIAP72, PPIAP90, PPIL1P1, PPP1R17, PPP3R2, PPP4R1-AS1, PPP4R3B, PPP5D1P,
PRB1, PRB2, PRDM13, PRDX2P1, PRELID1P3, PRELID3BP3, PRKCQ, PRKY, PRMT1P1, PRPF38A, PRR13P3, PRR13P5, PRR5-ARHGAP8, PRSS30P, PRSS37, PRSS46P, PRSS8, PRXL2A, PSAT1P4, PSMC1P1, PSMC1P2, PSME2P2, PTCHD3P2, PTGES3, PTGES3P3,
PTGES3P5, PTOV1-AS2, PTP4A1P3, PTP4A2P1, PTPRZ1, PWRN4, QRSL1P1, RAB11FIP1, RAB11FIP3, RAB5CP1, RAC1P7, RANP2, RANP3, RAPGEF4-AS1, RARRES1, RARRES2P11, RASA3-IT1, RBAKDN, RBIS, RBMS2P1, RBMX2P2, RCBTB2, RELL1, REN, RHBDL2,
RHOF, RIIAD1, RIMBP3C, RIMKLBP1, RN7SKP112, RN7SKP12, RN7SKP160, RN7SKP184, RN7SKP198, RN7SKP226, RN7SKP252, RN7SKP292, RN7SKP67, RN7SL134P, RN7SL180P, RN7SL208P, RN7SL20P, RN7SL274P, RN7SL285P, RN7SL300P, RN7SL30P, RN7SL313P, RN7SL316P, RN7SL344P, RN7SL369P,
RN7SL370P, RN7SL382P, RN7SL396P, RN7SL441P, RN7SL472P, RN7SL473P, RN7SL502P, RN7SL505P, RN7SL509P, RN7SL541P, RN7SL546P, RN7SL55P, RN7SL581P, RN7SL606P, RN7SL614P, RN7SL630P, RN7SL678P, RN7SL68P, RN7SL690P, RN7SL74P, RN7SL775P, RN7SL784P, RN7SL834P, RN7SL850P, RN7SL861P,
RNA5SP108, RNA5SP155, RNA5SP18, RNA5SP235, RNA5SP245, RNA5SP249, RNA5SP282, RNA5SP294, RNA5SP330, RNA5SP345, RNA5SP372, RNA5SP397, RNA5SP477, RNA5SP493, RNA5SP507, RNA5SP60, RNA5SP92, RNASE2, RNASE3, RNF17, RNF225, RNF32, RNF32-DT, RNU1-109P, RNU1-129P,
RNU1-35P, RNU1-51P, RNU1-62P, RNU1-63P, RNU1-67P, RNU1-72P, RNU1-73P, RNU11-3P, RNU2-28P, RNU2-3P, RNU2-51P, RNU2-52P, RNU4-17P, RNU4-23P, RNU4-53P, RNU4-9P, RNU4ATAC, RNU4ATAC12P, RNU5B-2P, RNU6-1025P, RNU6-1034P, RNU6-1038P, RNU6-1043P, RNU6-1048P, RNU6-1053P,
RNU6-108P, RNU6-1091P, RNU6-1098P, RNU6-1111P, RNU6-1136P, RNU6-1165P, RNU6-1209P, RNU6-1238P, RNU6-125P, RNU6-1284P, RNU6-12P, RNU6-2, RNU6-218P, RNU6-22P, RNU6-307P, RNU6-313P, RNU6-322P, RNU6-360P, RNU6-402P, RNU6-469P, RNU6-490P, RNU6-510P, RNU6-519P, RNU6-530P, RNU6-534P,
RNU6-53P, RNU6-584P, RNU6-593P, RNU6-595P, RNU6-5P, RNU6-634P, RNU6-677P, RNU6-733P, RNU6-742P, RNU6-757P, RNU6-759P, RNU6-817P, RNU6-828P, RNU6-841P, RNU6-853P, RNU6-909P, RNU6-934P, RNU6ATAC12P, RNU7-110P, RNU7-40P, RNU7-75P, RNVU1-6, RNY1P4, RNY1P9, RNY4P7,
ROPN1L, RORA-AS1, RPAP2P1, RPL10P14, RPL12P1, RPL12P31, RPL12P4, RPL13P4, RPL15P2, RPL17P33, RPL19P16, RPL21P11, RPL21P121, RPL21P40, RPL21P7, RPL22P18, RPL22P4, RPL23AP2, RPL23AP30, RPL23AP43, RPL23AP87, RPL29P33, RPL31P61, RPL34P18, RPL35P5,
RPL36AP10, RPL36AP43, RPL39P5, RPL5P10, RPL5P11, RPL5P25, RPL5P4, RPL7AP15, RPL7AP26, RPL7AP6, RPL7AP71, RPL7L1P5, RPL7P12, RPL7P13, RPL7P22, RPL7P36, RPL7P43, RPL7P44, RPL7P48, RPL7P49, RPL7P56, RPL9P3, RPLP0, RPRML, RPS14P4,
RPS15AP29, RPS15AP36, RPS15AP5, RPS18, RPS18P6, RPS24P12, RPS26P39, RPS26P8, RPS27AP12, RPS27P16, RPS2P1, RPS2P25, RPS3AP22, RPS3AP3, RPS3AP39, RPS5P2, RPS5P3, RPS6P15, RPS6P25, RPS7P10, RPSAP24, RPSAP3, RPSAP70, RPSAP72, RSL24D1P3,
RSPH10B, RSPO1, RUFY4, RWDD2A, SALRNA1, SAMHD1, SAMM50P1, SARNP, SCAND3, SCARA5, SCARNA10, SCARNA21B, SCARNA8, SCHLAP1, SCNN1B, SCP2D1-AS1, SEC14L3, SELENOF, SEMA5B, SEPHS1P4, SERPINB2, SETP10, SETP22, SFR1P2, SFRP5,
SFTPD-AS1, SH2D1B, SHC1P2, SIGLEC22P, SIM1, SIX6, SKAP1-AS1, SLA2, SLAMF9, SLC10A4, SLC10A6, SLC13A4, SLC18A3, SLC19A4P, SLC24A2, SLC25A1P3, SLC30A10, SLC38A8, SLC39A12-AS1, SLC39A5, SLC45A2, SLC49A3, SLC5A10, SLC68A2P, SLC6A20,
SLC7A14, SLC9B1, SLFN14, SLIT2-IT1, SMARCE1P1, SMG1P4, SMIM23, SMIM32, SMYD1, SNORA16B, SNORA2A, SNORA38, SNORA51, SNORA54, SNORA59A, SNORA69, SNORA77, SNORA80B, SNORA9B, SNORD116-13, SNORD116-18, SNORD116-3, SNORD116-8, SNORD116-9, SNORD11B,
SNORD13P1, SNORD31B, SNORD42B, SNORD82, SNRPCP3, SNX31, SOCS2P2, SOHLH1, SOX21-AS1, SP5, SP9, SPDYE11, SPDYE2B, SPINT4, SPMIP5, SPRR2E, SPRR2G, SPTLC1P3, SRD5A3, SRGAP3-AS2, SRP68P2, SRPK2P1, SRRM1P3, SSMEM1, SSTR5-AS1,
ST13P3, ST6GALNAC1, ST6GALNAC4P1, ST7-OT4, STEAP4, STRA8, STX11, SUB1P4, SUMO1P4, SUMO2P6, SUPT16HP1, SYN2, SYNPR-AS1, SYS1-DBNDD2, TAC3, TACSTD2, TAF13P2, TAS2R1, TAS2R60, TAS2R63P, TAT-AS1, TATDN3, TBC1D26, TBX18-AS1, TCAM1P,
TCEAL6, TCP10L3, TECRP2, TENM3-AS2, TERF1P5, TEX11, TEX44, TEX46, TEX48, TFAP2E, THAP12P6, TILAM, TIMM9P2, TLK2P1, TLR8-AS1, TMCO5B, TMEFF1, TMEM114, TMEM141, TMEM147-AS1, TMEM156, TMEM190, TMEM191B, TMEM192, TMEM196,
TMEM239, TMEM246-AS1, TMEM256-PLSCR3, TMEM51-AS2, TMPRSS7, TMSB4XP1, TMSB4XP8, TNFRSF18, TNFSF18, TNNI3, TNNI3K, TPMTP1, TRAPPC3L, TRAV36DV7, TRBV7-2, TRGV7, TRIM31, TRIM61, TRMT112P3, TRPM1, TSHB, TSNAX-DISC1, TSPAN15, TTC39C-AS1, TXNL4B,
TYRL, TYW1B, UBA2, UBBP1, UBE2CP1, UBE2D3P2, UBE2Q2P10, UBE3AP2, UBQLN3, UGT1A6, UGT2B15, UGT2B4, UNC93B3, UNGP3, UQCRHP1, USHBP1, USP17L10, USP17L7, USP32P2, USP8P1, UST-AS1, UTP18, VBP1, VDAC1P4, VDAC3P1,
VN1R34P, VN1R69P, VN2R19P, VN2R9P, VTCN1, VWA3B, VWA8-AS1, VWFP1, WASF4P, WASIR1, WDR45BP1, WFDC2, WWC3-AS1, XCR1, XRCC6P2, YTHDF1P1, YWHAZP1, YY1P1, ZAR1L, ZFP57, ZFR, ZFR2, ZKSCAN8P2, ZNF232, ZNF30-AS1,
ZNF346-IT1, ZNF451, ZNF461, ZNF491, ZNF565, ZNF668, ZNF724, ZNG1F, ZNRF2P1, ZNRF3-IT1, ZNRF4, ZSCAN10, ZSWIM8-AS1, ZWINT

Genes that go down (479):
ABTB3, ACLY, ACSS1, ADCYAP1, AGAP1, AK2P2, AKAP17BP, ALG1L8P, ALMS1-IT1, AMER2, AMTN, ANG, ANKRD62P1-PARP4P3, ANKRD65, ANP32CP, ANXA5, APLNR, APLP1, ARID3C, ASTL, ATP11A-AS1, ATP8A2P2, BAIAP3, BCL6B, BCLAF1P2,
BEST2, BHLHE23, BHMT2, BNIP3P4, BTF3L4P4, BTF3P6, C4orf46, C9orf50, CABP4, CALHM4, CAMK1G, CAMK2A, CASP10, CAVIN3, CBFA2T3, CCDC126, CCDC13-AS1, CCDC200, CCDC60, CCDC68, CCDC74BP1, CCDC92, CCNP, CD200R1, CD300E,
CD44-AS1, CD93, CDC42BPG, CDCA4P1, CDK2AP2P3, CDSN, CENPP, CFAP65, CFAP99, CFH, CHORDC2P, CHRNB2, CILP, CIMAP1B, CIMIP5, CLCNKB, CLCP2, CLDN10, CLDN23, CLEC18C, CLEC4A, CLEC4F, CLLU1, CLMAT3, CNBD1,
CNTNAP5, COL1A1, COX8C, CRMA, CRTC3-AS1, CSTL1, CT45A1, CTBP2P7, CTCFL, CTNNA1P1, CTRB1, CTRB2, CTSS, CXADRP2, CYCSP41, CYP2C9, CYP51A1P3, DBH-AS1, DCST1, DHRS3, DIABLO, DIAPH3-AS2, DKK4, DKKL1, DUX4L45,
EEF1A1P11, EEF1DP1, EEF1GP1, EFNA3, EFNB2, EIF1P6, EIF2S3B, ELFN1-AS1, EMX2, ENPP7P10, ENPP7P12, ENTREP2, EPHA1, EPHB3, FAABTP, FAM181B, FAM221B, FAM81B, FCGR2A, FGF7, FOXA1, FOXA2, FREY1, FSCB, FXYD7,
GCSAML, GGNBP1, GHDC, GLIS2-AS1, GLS2, GMPSP1, GNAQP1, GOLGA8F, GPR132, GRM1, GRM6, GRM7-AS2, GSTA10P, GTF2IP11, GYPA, GZMB, H2AC21, HAUS6P1, HBG2, HCG14, HCG4, HLA-DOA, HLA-DOB, HMGB1P8, HMGN2P4,
HNF4A, HNRNPA1P40, HNRNPA1P61, HNRNPK, HS3ST3B1, HS6ST1, HSPD1P10, HVCN1, HYOU1, IARS2P1, ICAM2, ICOS, ID2-AS1, IGBP1P1, IGHVIV-44-1, IGLV3-9, IGSF8, IKBKE, IKZF3, IL1RN, INSYN2A, IQCN, ISX, ISYNA1, ITIH4,
IYD, JAG2, JAZF1-AS1, KCNC2, KCNRG, KCTD4, KCTD9P4, KHDC1L, KIAA1671, KIF26B-AS1, KRT40, KRT79, KRTAP5-9, LARGE1, LCK, LGALS4, LGSN, LINC00311, LINC00315, LINC00323, LINC00484, LINC00485, LINC00663, LINC00899, LINC00942,
LINC01028, LINC01114, LINC01120, LINC01191, LINC01301, LINC01361, LINC01441, LINC01443, LINC01448, LINC01470, LINC01541, LINC01556, LINC01567, LINC01605, LINC01681, LINC01705, LINC01714, LINC01777, LINC01822, LINC01858, LINC01906, LINC02133, LINC02211, LINC02236, LINC02341,
LINC02387, LINC02412, LINC02444, LIPT2, LMOD3, LNCOG, LOC102724770, LOC105373244, LRRC19, LRRD1, LRRTM3, LRRTM4, MAG, MAP1LC3C, MBNL1-AS1, MIR27B, MIR339, MIR3657, MIR3682, MIR4284, MIR4500HG, MIR5006, MIR548Y, MIR600HG, MIR6753,
MIR6832, MIR6835, MKI67, MPZL2, MRAP2, MRO, MROH7, MROH7-TTC4, MT-CO3, MT-ND2, MTCL3, MTCO1P15, MTCO3P43, MTCYBP32, MTCYBP43, MTHFD2P1, MTND1P29, MTND1P8, MTND2P13, MTND2P5, MTND2P6, MTND3P22, MTND6P5, MXRA5, MYBPHL,
MYH7, MYO5BP2, NBPF13P, NCOA4P4, NDUFB2-AS1, NEFM, NEU4, NFIC, NFYAP1, NMRAL2P, NMRK2, NPC1L1, NPTX2, NR0B2, NR5A1, NTF4, OLFM3, OR11H7, OR1J4, OR4D9, OR52H2P, OR52N2, OR52W1, OR56A1, OR6A2,
OR6L2P, OR7E128P, PA2G4P6, PADI4, PCBP2P1, PCDHA8, PCDHB6, PCP2, PDCD5P1, PEBP1P2, PEG3, PHGDH, PHYHIPL, PKD2L2, PKNOX2, PLCB2-AS1, PLPPR3, POFUT3, POGLUT2P1, POU2AF3, POU5F1P3, PPIAP91, PPIP5K1, PRCD, PRF1,
PRR29-AS1, PTBP1P, PTPRVP, RDH8, REG1A, RGS12, RN7SKP18, RN7SKP70, RN7SL209P, RN7SL213P, RN7SL262P, RN7SL338P, RN7SL470P, RN7SL558P, RN7SL574P, RN7SL619P, RNA5SP160, RNA5SP221, RNA5SP260, RNA5SP29, RNA5SP474, RNF157-AS1, RNU1-96P, RNU4-42P, RNU6-1178P,
RNU6-130P, RNU6-190P, RNU6-343P, RNU6-882P, RNU6-945P, RNU7-123P, RNY4P36, RORB-AS1, RPL12P11, RPL12P7, RPL21P110, RPL21P119, RPL22P2, RPL23P8, RPL29P24, RPL31P50, RPL36AP40, RPL7AP53, RPL7P7, RPS12P23, RPS15AP40, RPS26P21, RPS27AP1, RPS27AP7, RPS2P45,
RPS3AP43, RPS3AP49, RPS4XP3, RPS6P20, RPSAP36, RPSAP74, RRM2P3, RSF1-IT2, RTEL1P1, RUNX2-AS1, S100P, SACK1F, SAPCD1-AS1, SASH3, SCARNA18, SCN9A, SCRT1, SEC63P1, SEMA6D, SEZ6L, SHE, SLC12A9-AS1, SLC16A9, SLC25A5P4, SLC35G3,
SLC5A5, SLC8A3, SMAD5-AS1, SMPD5, SNAI3-AS1, SNORA11, SNORD116-24, SNORD116-6, SNORD13E, SNORD3B-2, SNORD59A, SNORD88A, SNRPFP4, SNRPGP18, SNX18P5, SOCS5P4, SOFU1, SOX8, SPINT1, SRP72P1, SRP72P2, ST13P19, ST3GAL5-AS1, ST3GAL6, STAU2,
SULT2A1, SULT4A1, SYAP1, SYT13, TACR3, TAF1L, TAPT1-AS1, TATDN1P1, TBC1D3P1, TCF23, TCF3P1, TEN1, TGIF1P1, TGM3, TICAM2, TIPE2, TMC8, TMCO2, TMEM171, TMEM229B, TMEM92-AS1, TOX3, TPSG1, TRAM1L1, TREX2,
TRGV5, TRIM51, TRPM8, TSPAN32, TSPEAR-AS1, TSPYL6, TTC36, TXNDC2, TYMP, UBE3B, UBL7, UGT3A2, UHRF2P1, VAV2, VENTXP1, VNN1, VNN2, WEE2, WNK1, YBX1, YBX3P1, ZBTB2, ZFP92, ZNF101P2, ZNF253,
ZNF333, ZNF503, ZNF726, ZSCAN4
